Organism: Homo sapiens
Source: CM4AI KOLF21J CRISPRi Gene Perturbation Atlas, Harmonizome

Up-regulated genes (227):
MESP1, GPR151, ZNF665, LYPLAL1, KIF2B, DIRAS2, BDKRB1, GOLGA6C, TENT5A, EFNA1, PRAP1, MAL, ERFE, TIPE2, GPAT3, GNRH1, ZC3H11C, TBX22, CDH22, ALB, DIP2C, EPCIP, TYR, PTH, ZAR1L,
CCDC9B, MT1X, THTPA, ZNF484, SIRPB1, SYNE3, P2RX7, S100G, HK3, STMN4, MTTP, EIF2S3B, ZNHIT1, PATZ1, POU3F2, HNRNPUL1, BEST4, C10orf105, ARHGAP35, ZNF534, OR5V1, IL6, TEX101, BCKDK, NKX2-2,
PPIA, GATA3, PFDN5, BMP1, HEXB, SPDYC, MST1, FBXL18, CALHM3, TRMT13, CSAG2, SOX12, ADGRE1, CCDC190, FAM234B, MS4A3, PAG1, TTI1, HACE1, PIKFYVE, PLXNB3, LAIR1, CARD19, ABCB6, RIMBP2,
FGFBP1, SOD1, RORC, GPR26, DUSP29, SVOP, CH25H, SP7, HTRA4, PTP4A1, CCDC28B, TBC1D17, HBP1, ISCA1, NUCB2, FIMP1, WDR64, CCL5, GNRHR, GPR150, RAMP3, FAIM2, CXCR6, CGB7, CDV3,
AQP2, MLF1, PCDH19, LRRC32, RRH, NBPF8, TBX1, CACNA1S, NAALADL2, PCDHB2, CIMIP1, GP1BB, SUPT20HL1, CAPSL, SLC22A9, DLK2, SSMEM1, OR56A3, UTP6, TEX29, EVPLL, ARHGEF3, RAB29, SCIN, NPFF,
KLHDC1, PSMC1, PABPC4L, SCN9A, TEKTL1, GFI1B, ASCL5, IGFBP7, ATP13A5, UROC1, GPR6, KCNH5, CDK5R2, ARL11, CRHBP, PRDM7, PCDHA7, SLC6A5, DYNLL2, ATP5MGL, ARMS2, RUFY4, PGM5, HSPA2, PSMB3,
SYT15, AASDHPPT, H4C12, CSNK2A3, CCR3, KCNG2, TBPL2, HORMAD2, HTR6, HSD17B13, ASTL, SMIM32, CFAP276, ANKRD33, CDCA5, TLR8, FTL, PCDHB10, PTH1R, POU3F3, KCNN4, STAP1, CXCR5, UGT2B4, MS4A12,
ZNF133, MAGEB17, SAXO4, C1QTNF7, KLHL22, SLC26A9, DCDC2C, ZBTB25, NCBP2, SERF1A, LRRC46, ELF4, CTSS, ADAMDEC1, B3GLCT, ANKRD53, PIK3R6, LSMEM2, SPRR2F, WT1, GUCY2D, SLC25A41, CTSW, OR10A4, TSHZ1,
SQSTM1, OR13A1, GPR55, PKD2L1, MUC5B, CRYBB2, HMGCS2, RHOXF2B, GFY, STMND1, COL19A1, LY6H, ZNF473, AGXT2, H2BC3, MCM9, EXOC7, BTG4, CHRNA9, POPDC1, CSTL1, CETP, CLEC2A, SLA2, VCX3B,
RUVBL2, ACKR2

Silenced gene: PARP8
